# Cetraxate-1503 mg/kg in CMC-Rat-Liver-5d

Organism: Rattus norvegicus
Source: Enrichr library DrugMatrix
Set type: genes differentially expressed in rat or human cells and tissues after a compound
Resource: https://ntp.niehs.nih.gov/drugmatrix/

Up-regulated or higher (306):
Aadac, Abcb11, Acaa1b, Acaa2, Acadl, Acadm, Acadvl, Acat1, Acly, Acox2, Acsl3, Acsl4, Actl6a, Actr10, Adtrp, Auh, Ahcy, Aifm1, Ak2, Akr1c14, Akr1d1, Akr7a3, Amfr, Ang, Ankrd13c,
Apoa1, Apoa5, Apoe, Apoo, As3mt, Asgr2, Atf3, Atg12, Atp1b1, Atp5f1a, Atp5f1c, Atp5mc1, Atp5mc2, Atp5mc3, Atp6v0b, Baat, Babam2, Bag3, Bkgd, Bpnt1, Btg2, C18h18orf32, C9h2orf69, Ca3, Casp4,
Cdc50a, Cela1, Chac1, Chchd3, Cib2, Cisd1, Clk4, Clpx, Cmbl, Cmc1, Comt, Cope, Cops4, Cox18, Cox7b, Cp, Cpeb4, Crem, Crot, Csad, Csgalnact2, Cul3, Cycs, Cyp2a2, Cyp2c11,
Cyp2e1, Cyp3a18, Cyp51, Ddx27, Dhrs1, Dlat, Dnajc15, Dnajc3, Dpp4, Dus1l, Dusp5, Echdc1, Echdc2, Echs1, Eef1b2, Eif2s1, Eif4a1, Emc2, Emc3, Enc1, Ephx2, Erlin1, Esd, Fads1, Fads2,
Fasn, Fbxo9, Fcna, Fgf2, Fkbp11, Fos, G6pc1, Gadd45a, Gamt, Gbe1, Gck, Gclc, Glrx3, Glul, Glyatl2, Gnpnat1, Gpbp1, Gsta2, Gstt3, Gucy1b2, Gusb, Haao, Hadh, Hadhb, Hbs1l,
HIAT1, Hibadh, Hp, Hrg, Hsd17b10, Hsd17b2, Hspa5, Hspa8, Hspb8, Hspe1, Ier2, Ifrd1, Immt, Insig2, Irf2bpl, Itih4, Itpa, Jun, Klf6, Klf9, Ldha, Litaf, LOC302085, Lurap1l, Mcee,
Mdh2, Me1, Mfsd2a, Mgat2, Mif, Mrpl14, Mrpl15, Mrpl28, Mrpl53, Mrps33, Mrps7, Msmo1, Mtarc1, Mtarc2, Mvd, Mvk, Nae1, Napa, Naxd, Ndufa5, Ndufaf8, Ndufb5, Nlgn2, Nme1, Nme2,
Nop10, Nop9, Nr0b2, Nr1h4, Nsdhl, Nsun2, Ntmt1, Nudt7, Nupr1, Osgin1, Pabir1, Pacc1, Pah, Palmd, Pcca, Pccb, Pdcd2, Pdcd6ip, Pdia3, Pdia5, Pfdn1, Pfdn5, Pgam1, Pgrmc2, Phb2,
Pitrm1, Plpp5, Pmpca, Pmvk, Ppa1, Ppcs, Ppp1r3c, Prelid1, Psma5, Psma6, Psmb3, Psmb7, Psmc2, Psmd12, Psmd13, Psmd2, Psmd4, Rab11a, Rab17, Ran, Rbbp7, Rbis, Rcl1, Rdh7, Reep6,
RGD1561181, RGD1565157, Rnase4, Rpl10, Rpl12, Rpl23, Rpl32, Rpl39, Rps10, Rps15, Rps17, Rps19, Rps3a, Rps8, Rtcb, Samm50, Sar1b, Sc5d, Scarb1, Sdf2l1, Sdhb, Selenof, Sephs2, Serp1, Serpina10,
Serpina3c, Sert1, Slc10a1, Slc19a2, Slc22a18, Slc25a25, Slc25a30, Slc37a4, Slc38a2, Slco2b1, Sparc, Ssr1, Ssr2, Ssr4, St3gal6, Stau1, Sumo3, Swi5, Tars1, Tbca, Tfrc, Tgm2, Timm10, Timm13, Tm9sf2,
Tmed7, Tmed9, Tmem14c, Tmem205, Tmem256, Tmem97, Tsc22d1, Tsku, Tst, Ttn, Tubb4b, Txn1, Txndc15, Txnip, Ube2b, Ube2g2, Ube2l6, Ubl3, Ubl4a, Ugdh, Ugp2, UGT1A6, Usp3, Usp38, Usp5,
Vdac2, Vmp1, Zc3h15-ps3, Zfand6, Zfp330, Zfp354a

Down-regulated or lower (294):
Abcc6, Abhd14b, Abhd8, Abtb2, Acox1, Acsl1, Acss2, Adh1c, Adi1, Adora3, Adra2b, Agt, Ak3, Akap4, Alb, Aldh3a2, Amacr, Anapc5, Apcs, Apoa2, Arl1, Asgr1, Tat, Atp5f1d, Atp5mf,
Atp5pb, Atp5po, Azgp1, Bsg, C10h5orf15, C13h1orf115, C1qa, C1qb, C1s, C3, C4bpa, C4bpb, C5h1orf210, Ca5a, Calm2, Cand1, Canx, Capn15, Carhsp1, Cbs, Ccdc47, Ccdc80, Ccl6, Cd302, Cd74,
Cdc42, Cdh1, Cdo1, Cept1, Ces1c, CES5, Cfap20, Cfi, Cfl1, Cisd3, Clec4f, Clk3, Cltc, Clu, Coa5, Copb2, Cops9, Cpb2, Cpt1a, Crym, Csrp1, Ctdsp1, Cth, Ctsc, Ctsf,
Cuta, Cxcl9, Cxxc5, Cyp1a2, Cyp2c22, Cyp2c6, Cyp2f4, Cyp3a23-3a1, Cyp3a9, Cyp4f6, Cyp7a1, Dab2ip, Dapk1, Dcxr, Ddc, Depp1, Dmgdh, Dnase1l3, Dpm2, Dpyd, Dusp11, Dusp2, Eci3, Egfr, Ehhadh,
Ei24, Eif5, Enpep, F10, Fabp7, Fah, Fbp1, Fbxw11, Fbxw5, Fetub, Fgb, Fkbp1a, Fndc3a, Ftcd, Fth1, Gc, Gchfr, Gda, Gdi2, Ghdc, Gjb1, Glod5, Gnmt, Gstm1, Gsta3, Hacl1,
Hal, Hao2, Havcr1, Hdac1, Hmga2, Hmgn1, Hprt1, Hsbp1, Hsd17b6, HSD3B, Hspbp1, Icam1, Idh3g, Inhbe, Isca2, Itih3, Jchain, Jtb, Kat2b, Kcna2, Kynu, Lamp2, Lamtor2, Lcat, Ldhal1,
Lipc, Lmbrd1, LOC120101643, LOC120102456, LOC498277, LOC679725, Lrpprc, Macroh2a1, Map2k1, Map2k5, Marchf6, Masp2, Mat1a, Mbd3, Mbl1, Mgat1, Mgmt, Mgst1, Mmp14, Mmp2, Mpc1, Mpnd, Mpst, Mrps35, Mrps5,
Mtor, Mxd4, Myh9, Ndfip1, Ndufb8, Ndufs2, Ndufs7, Nedd8, Nfe2l2, Nfib, Nipsnap1, Npm1, Nptxr, Nrep, Oaf, Orm1, Osbp, Otc, P4hb, Papss2, Pbld1, Pck1, Pdia4, Pdlim1, Pecr,
Pemt, Perp, Pgap6, Pgcka1, Pgk1, Phlda3, Plaa, Plaat3, Plbd2, Plg, Pon1, Popdc2, Prdx1, Prdx2, Prdx4, Prkd3, Proc, Prodh1, Prodh2, Prph, Psmb4, Psmd11, Psme1, Psmg1, Pttg1ip,
Pxmp2, Pyroxd2, Rack1, Rarres2, Rbp1, Rdh16, RGD1309362, RGD1564906, RGD1565889, Rida, Rnf10, Rnf19a, Rnls, Rpl10a, Rpl6, Rps11, Rps6, Rraga, Rrp7a, RT1-Da, RT1-DMb, Sdc2, Sdf4, Selenop, Serpina3m,
Serpina3n, Serpind1, Serpini2, Sft2d2, Shmt2, Slc22a7, Slc27a2, Slpi, Smim14, Snrpel1, Spp2, Srd5a1, Srsf11, Ssr3, Stac3, Stard10, Sult1a1, SULT1C1, Sult1e1, Sult2a1, Tacr1, Tagln2, Tarbp2, Tmbim6, Tmem176a,
Tmem50a, Tmem53, Tpt1, Trir, Tspan12, Ttc13, Ugt2b15, Upb1, Uqcrh, Urah, Use1, Vkorc1, Vps51, Vtn, Wbp1l, Wfdc2, Xylb, Zfp36l1
